Msi1 MIA PaCa-2 Knockdown GSE75797
Homo sapiens, Enrichr library RNA-Seq Disease Gene and Drug Signatures from GEO

Study: GSE75797
Set type: genes differentially expressed between conditions of a GEO RNA-seq study
Resource: http://www.ncbi.nlm.nih.gov/geo/

Up-regulated or higher (496):
ABCE1 AC010970 ADAM17 ADAM9 ADCY7 ADGRG1 ADGRG6 ADGRL1 AFF4 AHNAK AIDA AK2 AKIRIN1 ALDH1A3 ALDOA ANKRD52 ANTXR2 ANXA1 APLP2 APMAP APP ARF1 ARL4C ASAP1 ASPM
ATM ATP1A1 ATP1B3 ATP2A2 ATP2B4 ATP2C1 ATP6V0A1 B2M B4GALT5 BAZ1A BCAP31 BIRC3 BMP1 BSG BTAF1 BUD23 BZW1 C1QBP C5orf15 CALR CALU CANX CAPRIN1 CAPRIN2 CAPZA1
CCDC71L CCDC9B CCN1 CCNL1 CCT7 CCT8 CD109 CD151 CD164 CD9 CDCP1 CDV3 CERS2 CFL1 CFLAR CHCHD2 CHD4 CLDN1 CLIP1 CLNS1A CLPTM1L CLUH CMIP CMTM6 CNIH1
COL17A1 COL18A1 COL3A1 COL5A2 COL6A3 COLGALT1 COTL1 COX4I1 CRISPLD2 CS CTNNAL1 CTSB CTSC CTSL CTSZ CUBN CXCL1 CXCL8 CYCS CYP51A1 DDOST DDR2 DDX3X DDX5 DESI2
DHCR24 DICER1 DNAJB11 DNER DNTTIP1 DST DYNC1H1 ECE1 EEF1G EEF2 EGR1 EHD1 EI24 EIF2S2 EIF4A1 ELOVL5 EMC1 EMP1 ENG ENO1 ENTPD6 EPHA2 EPHA4 ERCC1 EREG
ERLIN1 ERO1A ERP29 ERRFI1 ETF1 EXT2 F2R F2RL1 FAT1 FBL FBXO11 FKBP10 FLNB FMNL2 FUS GAA GALNT2 GANAB GART GLG1 GLS GMPS GOLM1 GPAT3 GPRC5A
GTPBP4 H6PD HACD3 HDGF HEATR1 HEXB HK1 HLA-A HLA-B HLA-C HMGA1 HNRNPA1 HNRNPA2B1 HNRNPA3 HNRNPAB HNRNPH3 HPCAL1 HSD3B7 HSP90B1 HSPA4 HSPA5 HSPD1 HSPG2 HUWE1 HYOU1
IFI16 IFITM1 IFITM3 IFNAR1 IFNGR2 IGF2BP3 IGF2R IGFBP6 IL1R1 IL27RA IRAK1 ITGA3 ITGB1 ITPR3 JUN KCNK5 KDELR1 KDELR2 KLF6 KMT2A KPNA4 KRT18 KRT8 KTN1 LAMC1
LAMP1 LAPTM4A LAPTM4B LDLR LENG8 LGALS3BP LIF LIFR LIMA1 LIPA LMAN1 LMAN2 LNPEP LRP10 LRRC59 LRRK1 LYPLA1 M6PR MACF1 MAN2A1 MAP1LC3B MAP2K3 MAT2A MBOAT7 MCFD2
MCL1 MCM6 MDN1 MGST1 MIF MLEC MOGS MOK MPZL1 MT-CO3 MT-ND3 MT-ND6 MT2A MYADM MYC MYSM1 NAA15 NAA50 NAMPT NAP1L1 NCEH1 NCLN NCSTN NDC1 NDST1
NECTIN2 NFAT5 NFE2L3 NFKB2 NFKBIA NIBAN2 NOL11 NOMO1 NOMO2 NOP2 NOP56 NPLOC4 NPM1 NT5E NTSR1 NUCB1 NUFIP2 OGT OSMR P4HB PAICS PAM PDCD11 PDIA3 PDIA4
PDIA5 PDIA6 PDLIM5 PFKP PFN2 PGAP1 PHB2 PHLDB2 PIEZO1 PLAU PLBD1 PLBD2 PLEKHB2 PLOD1 PLOD3 PODXL POFUT1 POM121 POM121C PPIA PPIB PPIF PPT1 PRCP PRDX4
PRDX6 PRKCSH PRNP PRRC2A PRRC2C PSAP PSD3 PSMA1 PSMA6 PSMB1 PSMB7 PSME3 PTBP1 PTP4A2 PTPRF PTTG1IP PTX3 PXN PYGB PYGL QSOX1 RAB27B RABGGTB RAC1 RALB
RAN RAP2B RASSF8 RBM25 RCAN1 RDH11 RGMB RGS4 RGS5 RNF213 RPL10 RPL17 RPL18 RPL19 RPL21 RPL24 RPL26 RPL27 RPL27A RPL31 RPL32 RPL35A RPL36 RPL36A RPL37
RPL37A RPL38 RPL39 RPL4 RPL41 RPL7 RPL8 RPL9 RPL9P8 RPLP0 RPLP2 RPN1 RPN2 RPS10 RPS12 RPS17 RPS18 RPS19 RPS2 RPS20 RPS23 RPS24 RPS25 RPS27 RPS27A
RPS3 RPS4X RPS6 RPS7 RPSA RRBP1 RRM2 RTN4 SAT1 SBNO2 SCARB1 SCG2 SDC3 SDC4 SEC24A SEC61A1 SEC62 SELENOI SEMA3A SERINC1 SERINC3 SERPINE1 SERPINH1 SF3B6 SFPQ
SHC1 SHISA5 SLC16A1 SLC1A5 SLC20A1 SLC25A6 SLC2A3 SLC38A1 SLC38A2 SLC39A14 SLC39A6 SLC39A7 SLC3A2 SLC4A7 SLC7A1 SLC7A5 SLC7A6 SLCO4A1 SMG1 SMURF2 SND1 SNRPB SOAT1 SOD2 SPTSSA
SRGN SRRM2 SRSF5 SSR1 SSR3 STAT3 STK40 STMN3 STRAP STT3A STT3B SUMF2 SURF4 TAF1D TAP2 TFPI TFRC TGFBI TGM2 TGOLN2 TIMP1 TM4SF1 TM9SF3 TMBIM6 TMED2
TMED9 TMEM123 TMEM248 TMEM43 TMSB10 TNFRSF10B TNFRSF10D TNFRSF6B TOP1 TPM4 TPP1 TRAM2 TRIB2 TRIP12 TSPAN9 TSR1 TUBA1B TUFM TXLNA TXNRD1 U2AF1 UBC UBE2G2 UBR4 UGGT1
UHRF2 URB1 VCL VDAC1 VGF WARS1 WDR26 WSB1 WWTR1 XBP1 YAP1 YBX1 YBX3 YES1 YWHAB ZDHHC5 ZFP36L1 ZMPSTE24 ZNF121 ZRANB2 ZYX

Down-regulated or lower (496):
ABLIM1, AC240274, ACADSB, ACAT2, ACLY, ACSL1, ACSL3, ACSS2, ACTB, ACTG1, ACTR10, ACTR2, ADAR, ADD1, ADSL, AGO1, AHCY, AHNAK2, ALDH1A1, ALDH5A1, ALDH6A1, ALDH7A1, ALDH9A1, ANAPC5, ANKRD50,
ANLN, ANTXR1, ANXA11, ANXA2, ANXA6, AP2B1, ARF3, ARF6, ARHGAP12, ARHGAP35, ARHGEF12, ARL6IP1, ARL6IP5, ARSD, ASH1L, ASMTL, ASNS, ATF2, ATF7IP, ATN1, ATP1B1, ATP5F1B, ATP6V1B2, ATP6V1E1, ATRX,
BAP1, BAZ1B, BBS2, BCLAF1, BMPR1A, BNIP3L, BPTF, BRD7, CACUL1, CACYBP, CALM2, CAPN2, CAPNS1, CAPZA2, CAST, CAV1, CAVIN1, CAVIN2, CCDC117, CCDC47, CCDC50, CCND1, CCNG1, CCNI, CCSER2,
CD44, CD46, CDC27, CDC42SE2, CDC50A, CEP170, CEP55, CITED2, CKAP5, CLDN11, CLIC4, CLOCK, CNOT1, CNOT11, CNP, COG4, COL1A2, COPA, COPG1, CORO1C, CPNE3, CPT1A, CRKL, CSE1L, CTBP2,
CTNNA1, CTNND1, CTR9, CTSD, CYB5B, CYBRD1, CYTH3, DAP, DARS1, DAZAP2, DDB1, DDIT4, DDX1, DEK, DENND10, DENND5B, DHX40, DLG1, DMXL2, DNAJC13, DNM1L, DPP9, DPYSL2, DSTN, DYNC1I2,
EBNA1BP2, ECHS1, ECT2, EEF1A1, EFCAB14, EFR3A, EGFR, EID1, EIF2AK1, EIF2S3, EIF3A, EIF3C, EIF4A2, EIF4B, EIF4EBP2, EIF5A, EPB41, EPS8, ERBIN, ETFA, ETNK1, EXOC5, EZR, FADS1, FAM107B,
FAM234A, FAR1, FASN, FBH1, FDFT1, FGF2, FKBP4, FNDC3A, FOXM1, FTH1, FTL, FXR1, G3BP1, GAPDH, GDI2, GFPT1, GNA13, GNAI2, GNAS, GNB1, GNB2, GNE, GOLGA4, GPD1L, GTF2I,
H1-0, H3-3A, HAUS5, HDAC1, HDAC2, HERC4, HIPK3, HLTF, HMGB1, HMGB2, HMGCS1, HMGN2, HNRNPC, HNRNPH2, HNRNPK, HNRNPU, HNRNPUL1, HNRNPUL2, HP1BP3, HSP90AA1, HSPA1B, HSPA8, HSPA9, HSPH1, IARS2,
IBTK, ID1, ID3, IDH1, IDI1, IL6ST, INPPL1, IPO8, IQGAP1, IRF2BP2, ITGB4, ITSN1, IVNS1ABP, JAK1, KDM1A, KDM3B, KDM4A, KDM5B, KHSRP, KIF1A, KIF1C, KLHL24, KRT80, LARS1, LDHA,
LGALS3, LOXL2, LRPPRC, LRRFIP1, LSS, LTN1, MALL, MAML1, MAP2K2, MAP3K3, MAP3K7, MAP4, MAPRE1, MARCKSL1, MAVS, MBP, MBTPS2, MCM3, MICAL2, MKNK2, MKRN1, MOB1A, MPRIP, MSI2, MT-ATP6,
MT-CO1, MT-CO2, MT-CYB, MT-ND1, MT-ND2, MT-ND4, MT-ND4L, MT-ND5, MTATP6P1, MTCL2, MTREX, MTRNR2L1, MTRNR2L12, MTRNR2L8, MYBL1, MYH9, MYL12B, MYO18A, MYO1C, MYOF, MYPN, NAB1, NCOR1, NEMF, NET1,
NF2, NFIX, NIPA1, NIPSNAP2, NKAP, NMT2, NOLC1, NPC1, NQO1, NRAS, NRBP1, NSD3, NSF, NSMAF, NUCKS1, NUCLEOLIN, NUMA1, NUP133, OAT, OGDH, OPA1, OSBPL9, PABPC1, PAK2, PAPOLA,
PARP1, PARP4, PCBP2, PCNP, PCYOX1, PCYT1A, PDAP1, PDCD6IP, PDS5A, PDZD8, PEBP1, PGD, PHACTR4, PHF3, PHF6, PHGDH, PHKB, PICALM, PIK3C2A, PIK3CB, PIK3R3, PIKFYVE, PINK1, PIP4K2B, PJA2,
PKM, PKN2, PLK2, PLXND1, PM20D2, PNMA2, PPP1CB, PPP1CC, PPP2R1A, PRDX1, PRDX2, PRDX3, PRKAR1A, PRPF40A, PRR13, PRRC2B, PSAT1, PSMA7, PTGES3, PTK7, PTMA, PTMS, PTPRA, PUM2, RAB1B,
RAB2A, RAB5B, RAB6A, RAD50, RALBP1, RAPGEF1, RB1, RB1CC1, RBFOX2, RBL2, RC3H2, RECQL, REST, RHOQ, RIOK3, RMND5A, RNF144A, ROCK1, RP2, RPL10A, RPL12, RPL13A, RPL14, RPL3, RPL5,
RPL7A, RPRD1A, RPS13, RPS3A, RRP1B, RSRC1, RUVBL1, S100A4, SAR1A, SBNO1, SCRN1, SEC14L1, SEC23A, SEH1L, SEMA3C, SERINC5, SERP1, SET, SF3B1, SF3B2, SF3B3, SGK1, SIKE1, SKIC3, SLC35D2,
SLC39A10, SLK, SMAD2, SMARCA1, SMARCD2, SMC4, SNRNP200, SNX14, SNX5, SOD1, SPAG9, SPATS2L, SPIN1, SPRY2, SRRM1, SSR2, ST13, STAG2, STAU1, STIP1, STK38L, STRBP, STXBP5, SUCLG2, SUMO2,
SUZ12, SWAP70, SZRD1, TAB3, TARS1, TASOR, TBC1D16, TBC1D20, TBC1D5, TCAF1, TCEA1, TFAP2A, TFDP1, TGFBR3, TIA1, TIMP2, TKT, TLE2, TLE5, TLN1, TM4SF18, TMED10, TMPO, TMSB4X, TNKS2,
TOMM34, TOMM70, TOP2B, TP53, TP63, TPRG1L, TRIM44, TSC22D1, TSPYL2, TUT4, TWSG1, TXNDC5, TXNIP, U2AF2, UBA1, UBA2, UBB, UBE2E3, UBE2H, UBE3C, UHMK1, URI1, UROS, USP11, USP22,
USP47, VCP, VDAC3, VIM, VIRMA, VPS26A, VPS35, VPS41, WASHC2A, WASHC2C, XPO1, XPO7, YWHAE, YWHAZ, ZCCHC14, ZDHHC20, ZMYM3, ZMYM4, ZMYND8, ZNF217, ZYG11B
